# CRCGN014_HEPG2_24H:O15

Organism: Homo sapiens
Source: Harmonizome dataset Carcinogenome Chemical Perturbation Carcinogenicity Signatures
Set type: small molecule perturbation
Association: gene-small molecule perturbation associations by differential expression of gene following small molecule perturbation
Measurement: gene expression by L1000 assay

nitrosoethylmethylamine 39.4 um perturbation at 24 h in HEPG2 (Carcinogenome)

Increased expression (17):
SQOR, MLLT11, HOXA10, TIAM1, NUDT9, STK10, MAP7, CCNF, HOXA10-HOXA9, GSTZ1, RAB21, GADD45A, MAPKAPK5, TXNL4B, NSDHL, IKZF1, CCND2

Decreased expression (19):
NT5DC2, ADI1, GOLT1B, POLR2I, LDHD, THAP11, CHMP4B, TM9SF3, TLE1, SNX11, HMGCS1, ATP6V1D, TM9SF2, CAPNS1, ZW10, PCNA, COX6B1, SDHAF1, IFRD2
